Gene list: BRD-A03623303_METOPROLOL TARTRATE_NPC_24.0_h_10.0_um
Species: Homo sapiens
Database: Harmonizome dataset LINCS L1000 CMAP Signatures of Differentially Expressed Genes for Small Molecules
Set type: small molecule perturbation
Association: gene-small molecule associations by differential expression of gene following small molecule perturbation
Measurement: gene expression by L1000 assay

Increased expression (34):
ARMCX3, BEX3, PPM1H, CLU, PURA, CSTB, MARCKSL1, 1060P11.3, CXCL12, PRKCA, HACD1, IL6ST, FUCA1, LTF, SAV1, C2CD2L, PTX3, HLF, DKK1, IGFBP4, HACD3, CHPT1, ENO2, SLC27A2, WFDC2,
ETNK1, CDK7, ANXA3, NRN1, FAM216A, ACAT2, MMP7, CSNK1E, SLC16A3

Decreased expression (33):
ABCA1, ABCG1, AKR1C1, AKR1C2, ALOX5AP, AMIGO2, ENPP2, EPAS1, FXYD3, GAL, GPI, H2BC12, IFNAR1, MAN2B1, MIR22HG, NDRG1, P3H2, PBX3, PCK1, PERP, PLA2G2A, RGS1, RTN2, SEMA3C, SERPINF1,
SNX7, SPINK1, TENT4A, TES, TGFBI, VDAC1, WASHC5, ZNF395
